# NR1I3 KNOCKIN MOUSE GSE40120 CREEDSID GENE 3068

Organism: Mus musculus
Source: Enrichr library TF Perturbations Followed by Expression
Set type: genes differentially expressed after knockdown, knockout, mutation or overexpression of the named gene
Resource: http://www.ncbi.nlm.nih.gov/geo/

Up-regulated or higher (247):
Aass, Abcc6, Abcd2, Abhd1, Ablim1, Acsl4, Actc1, Adi1, Adss1, Agl, Ahctf1, Ak4, Alcam, Aldh1b1, Ap4s1, Apcs, Apoa4, Aqp4, Arhgap5, Arhgap6, Asic5, Atad2b, Atp11a, B3galnt1, Bcl6,
Bhlhe40, Btg2, Cacybp, Cbfb, Ccn2, Ccnb1ip1, Cd207, Cd5, Cdh1, Cfap20, Cfh, Cfhr2, Chac2, Cnbp, Cnep1r1, Cox20, Cryl1, Cstf2t, Ctf1, Cth, Ctse, Ctsf, Dact1, Dbt, Ddx17,
Derl3, Dhx15, Dido1, Dnajb9, Dnajc7, Dop1b, Dpyd, Dsp, Dstn, Dusp1, Dusp6, Dynll1, Eef1a2, Eef1e1, Ell2, Enam, Enpep, Ero1a, Esm1, F11r, Fahd1, Fam32a, Fastkd1, Figla, Fmr1nb,
Gabpa, Gabrb1, Gas2, Gclc, Gcsh, Gdpd3, Gga2, Gpat4, Gpr155, Grem2, Gtpbp4, H4c2, H4c3, Hamp, Herpud1, Higd1c, Hnmt, Hnrnpr, Hs6st3, Hsd3b2, Hsp90aa1, Hsp90b1, Hspa4l, Hspb1, Hspe1,
Hsph1, Iah1, Id1, Inmt, Insig2, Itih3, Ivns1abp, Kank2, Kat6a, Kdm2b, Kmt2e, Krt8, Ktn1, L3hypdh, Leng1, Lgals4, Lrrc58, Lyplal1, Lyrm2, Malat1, Man2a1, Map2k6, Gck, Marco, Mgst3,
Mmd2, Mocs1, Moxd1, Mpo, Mrpl50, Mt3, Mtfp1, Mtrr, Nat8, Ndufv1, Nmrk1, Nnt, Noct, Nolc1, Nr0b2, Nrep, Nrg4, Nrp1, Nucb2, Nudt19, Nup153, Nup160, Obp2a, Ocel1, Odc1,
Oga, Onecut1, Id3, Otud7b, P2ry1, Pacrgl, Paics, Paip2, Parp16, Pdcd4, Pde12, Pex26, Pigr, Pla2g6, Plekhb1, Pm20d1, Polg2, Polr2h, Pop4, Ppif, Prg4, Pkd2, Psph, Pus7, Qpct,
Ranbp2, Rbmxl1, Rcsd1, Rev1, Rgs4, Rgs5, Rhoj, Rida, Rlf, Rnf103, Rpl13a, Rpl31, Rrs1, Rtn4, S100a8, S100a9, S1pr5, Samd8, Sds, Scpep1, Sdc1, Sdf2l1, Sdsl, Sec14l4, Serpina6,
Sfxn1, Slc16a7, Slc25a51, Slc3a1, Slc45a3, Slc7a2, Smad7, Snhg8, Snrpd1, Snx17, Xdh, Sptssa, Srebf1, Ssbp3, Stard7, Strn3, SULT1D1P, Tagln, Tardbp, Tent5c, Tfam, Tfb2m, Timm10, Tk1, Tmem150a,
Tmem60, Tob1, Tob2, Tra2b, Tsc22d3, Tspan12, Tstd1, Tuba1b, Tuba4a, Txlng, Ubc, Upp2, Uty, Wbp11, Wdr82, Wfdc2, Xbp1, Zbtb18, Zbtb20, Zfhx4, Zpr1, Zranb2

Down-regulated or lower (238):
Cyp7b1, Oit3, Ttpa, Steap4, Ldha, Fabp5, Rapgef4, Ifit3, Polr2k, Pla2g12b, Fermt2, Bsdc1, Lbp, Fcer1g, H2bc27, Cd300ld, Fbxo2, Mocos, Dedd2, Hsd17b12, Sel1l3, Tubb3, Eci2, Gas5, Ccnk,
Dct, Rab30, Gmppb, Alas2, Rnd3, Elovl3, Mif4gd, Srgap1, Cish, Irs2, Msh4, Glul, Fgf21, Xylt2, Atrip, Tbrg1, Elmo3, Slc22a1, Pla2g7, Cela1, Smagp, Mdk, Ldb3, Creld2, Slc25a25,
Ppp1r3c, Frg1, Ppm1m, Rrad, Sra1, Dcakd, Pnpla7, Gadd45g, MT2A, Nr1d1, Dio1, Clec4f, Ppp1r14a, Csrp3, Guk1, Srpx, Pde4b, Ginm1, Abcb4, Vipr1, Slc15a4, Arl2bp, Ly86, Uck1, Mettl23,
Slc4a4, Arhgef10, Cd53, Zfp30, Slc39a4, Coro1b, Tns2, Stk25, Mvk, Nme7, Aadac, Mmd, Thrsp, Sgk2, Ino80b, Ada, Spp2, St6gal1, Usp18, Fcgr2b, Amy1, Sec23b, Ltbr, Sqle, Tspan7,
Mme, Lum, Lhpp, Adgre1, Asic2, Pfn2, Atf5, Cd84, Cxcl14, Rps6kb2, Tyrobp, Irf1, Tie1, Map7d1, Tm7sf2, Tmem97, Cd5l, Cyp8b1, Hnrnpl, Lair1, Hmox1, MCTS2P, Vsig4, Bdh1, Plbd1,
Cd163, Npr2, Gne, Apip, Ikbke, Tmem121, Nfkbiz, Dbp, Gbp6, Mgmt, Tmem140, Eya2, C1qc, Ccdc25, Amhr2, Chpf2, Tnfaip3, Myo9b, Ifit1, Farp2, Trim24, Hsd17b13, Inca1, Psmb9, Serpine1,
Ulk1, Lgmn, Kmo, Mettl27, Cldn2, C1qb, Plekhb2, Bax, Fbln2, Tomm40l, Nr1i3, Anxa5, Cfp, Dmgdh, Trib3, Ly6d, Bco1, Inhbe, Dgka, Hsd17b7, Tifa, Gnpda1, Il1r1, Taldo1, Slc39a11,
Gps1, Agrp, Selenbp1, Hmgcs1, SAA3P, Susd4, Gstt1, Tmco6, Tnfaip8l1, Farp1, Bst2, Lgals3bp, Lipg, Rad51b, Myom2, Mccc1, Fdft1, Hopx, Junb, Pecam1, Fabp2, Arfgap1, Bcat2, Gpcpd1, Msmo1,
Rnf10, Vat1, Cldn14, Sec31a, Plac8, Slc1a2, Slc15a3, Manf, Saa4, Bhmt, Tbcel, F11, Icam1, Folr2, Ulk2, Acox3, Mrpl55, Pex19, Hsd17b2, Atox1, Fbxo21, Etfdh, Mov10, Tmem214, Fam114a1,
Gstm2, Cxcl1, Adtrp, Rbks, Sec13, Arpc5, Pdcd1, Aadat, Ptprn, Stab2, Sec24d, Rhbg, Mvd

Study: GSE40120
